Gene list: CPC006 SKMEL28 6H-BRD-K41859756-10.0
Species: Homo sapiens
Database: Enrichr library LINCS L1000 Chem Pert
Set type: genes differentially expressed after treatment with a drug or compound
Resource: https://clue.io/

Up-regulated or higher (122):
ACTN2, ADGRE5, ADH5, AKAP13, ANP32A, APEH, APOE, ASRGL1, ASS1, ATP2B2, BAX, C2CD5, C5, CCL25, CDH3, CDHR1, CFAP410, CHST5, CNGB3, CNOT6, CNTN1, COQ8A, CORO1A, CRTAP, CZIB,
DICER1, DNAH9, DPF2, DVL1, EAF2, ENSA, ERC2, FBN1, FRS3, G6PC2, GDI2, GID8, GRIK1, GYG1, HEBP1, HLF, HLTF, HMBS, HNF4A, HNRNPH2, HSD17B11, HSP90B1, HSPH1, IARS1, IDE,
IGHM, ITGA4, KRT5, LARP1, LSM14A, MAIP1, MCOLN1, MELK, MNAT1, MVB12B, NREP, NUDT7, PCLAF, PHGDH, PKLR, PLEKHH3, PLP1, PLS3, PLSCR2, PLVAP, PLXDC1, PLXNA1, PLXNB1, PODXL, POLR2J,
POLR3F, POP5, PPP1R14B, PRB1, PRKAG2, PRX, RAP2A, RBM15B, RFPL2, RFX1, RIMS2, RNASEH2A, RPA2, RPL18, RPL31, RRP1B, SERPINB3, SIKE1, SLC17A2, SLC22A1, SLC22A5, SLC29A1, SLC30A10, SLC38A6, SLC38A7,
SLC3A2, SNAPC3, SOD2, SOX11, SPINK2, SPN, SPPL2B, SQLE, SRC, SRGN, SRPK3, SSTR3, SYT11, TAF6, TBC1D1, TMEM39B, TPM1, VEGFA, ZNF586, ZSWIM1, ZWINT, ZXDB

Down-regulated or lower (60):
- ACAD8 (acyl-CoA dehydrogenase family member 8)
- AGXT (alanine--glyoxylate aminotransferase)
- AHCYL2 (adenosylhomocysteinase like 2)
- AKT3 (AKT serine/threonine kinase 3)
- AKTIP (AKT interacting protein)
- ALOX5AP (arachidonate 5-lipoxygenase activating protein)
- ARHGAP22 (Rho GTPase activating protein 22)
- ATP6V0C (ATPase H+ transporting V0 subunit c)
- ATXN7L1 (ataxin 7 like 1)
- BABAM2 (BRISC and BRCA1 A complex member 2)
- BAHCC1 (BAH domain and coiled-coil containing 1)
- BCAT1 (branched chain amino acid transaminase 1)
- BCKDHB (branched chain keto acid dehydrogenase E1 subunit beta)
- BCLAF1 (BCL2 associated transcription factor 1)
- BEND5 (BEN domain containing 5)
- BZW1 (basic leucine zipper and W2 domains 1)
- C2orf72 (chromosome 2 open reading frame 72)
- CACNA1I (calcium voltage-gated channel subunit alpha1 I)
- CARMIL1 (capping protein regulator and myosin 1 linker 1)
- CCNC (cyclin C)
- CD8B (CD8 subunit beta)
- CDH2 (cadherin 2)
- CEP85 (centrosomal protein 85)
- CHIC2 (cysteine rich hydrophobic domain 2)
- CHML (CHM like Rab escort protein)
- CHRNG (cholinergic receptor nicotinic gamma subunit)
- CLCC1 (chloride channel CLIC like 1)
- CLPP (caseinolytic mitochondrial matrix peptidase proteolytic subunit)
- CMAS (cytidine monophosphate N-acetylneuraminic acid synthetase)
- CTRL (chymotrypsin like)
- DCAF8 (DDB1 and CUL4 associated factor 8)
- DICER1 (dicer 1, ribonuclease III)
- DKC1 (dyskerin pseudouridine synthase 1)
- EFHD1 (EF-hand domain family member D1)
- FN1 (fibronectin 1)
- FOXG1 (forkhead box G1)
- GCLC (glutamate-cysteine ligase catalytic subunit)
- GFAP (glial fibrillary acidic protein)
- GNL3L (G protein nucleolar 3 like)
- HESX1 (HESX homeobox 1)
- HHLA1 (HHLA1 neighbor of OC90)
- IREB2 (iron responsive element binding protein 2)
- ITIH3 (inter-alpha-trypsin inhibitor heavy chain 3)
- KAT7 (lysine acetyltransferase 7)
- KCTD14 (potassium channel tetramerization domain containing 14)
- LDAH (lipid droplet associated hydrolase)
- LLPH (LLP homolog, long-term synaptic facilitation factor)
- NR3C1 (nuclear receptor subfamily 3 group C member 1)
- NRP1 (neuropilin 1)
- NRSN2 (neurensin 2)
- NRTN (neurturin)
- PCM1 (pericentriolar material 1)
- PTPRC (protein tyrosine phosphatase receptor type C)
- RAB27A (RAB27A, member RAS oncogene family)
- SH3BP5 (SH3 domain binding protein 5)
- SRCAP (Snf2 related CREBBP activator protein)
- TMEM267 (transmembrane protein 267)
- TSPAN3 (tetraspanin 3)
- TWF2 (twinfilin actin binding protein 2)
- ZNF10 (zinc finger protein 10)
